Organism: Homo sapiens
Source: Enrichr library HDSigDB Human 2021
Set type: gene signatures collected for Huntington's disease research
Resource: https://www.hdinhd.org/

Genes (55):
ARFGAP1, ARHGAP33, ASPSCR1, C1QTNF6, CELF6, CLDN15, COX19, CSAD, DMWD, DNAJB2, DUOXA1, E4F1, EXOC7, FAAP100, FAM3A, FLAD1, GNRH1, KLHL22, KMT5C, LRCH4, LRP5, LRSAM1, LZTR1, MAP4K1, MBD6,
OTUD5, P3H1, PIDD1, PIGQ, PNPLA7, POLE, POMT1, PSRC1, PTPN23, PWWP3A, RASSF7, RNF123, SARS2, SLC33A2, SPSB3, SRARP, STX1A, TCEA2, TMEM175, TMEM234, TNK2, TP53I13, TUBG2, TUT1, TYSND1,
ZBTB48, ZGPAT, ZMYND10, ZNF446, ZNF526

Gene set: Genes Up-Regulated In Genes Changed In HDACi 9B Treated Vs Untreated Friedreich Ataxia Carrier Blood Cells GSE30933
Study: GSE30933
